# BRD-K62818989_-666_MCF7_6.0_h_10.0_um

Organism: Homo sapiens
Source: Harmonizome dataset LINCS L1000 CMAP Signatures of Differentially Expressed Genes for Small Molecules
Set type: small molecule perturbation
Association: gene-small molecule associations by differential expression of gene following small molecule perturbation
Measurement: gene expression by L1000 assay

Increased expression (65):
CCN1, FMO2, BEX1, MLF1, AUTS2, GPX3, RGS10, GJA1, HILPDA, PAPSS2, RNASE1, PTN, TPM2, DHRS7, HPGD, SCNN1A, TSPAN13, CCNB1IP1, ALOX5AP, PRAME, C1QA, 1060P11.3, LXN, DDIT4, UGCG,
PTGIS, SCGB2A1, ADAMTS1, RTN2, JCHAIN, CEACAM6, WFDC2, UCHL1, TNFSF10, ALDH1A3, GLRX, ARMCX2, GULP1, SYNGR3, VAV3, GAS1, LTBP2, FCGRT, TFPI2, SLC25A14, LOC100505650, PLA2G2A, CFLAR, SFRP4, SLC2A5,
CRABP2, TSKU, SCGB1A1, GSTA4, IER3, LRRN3, AKAP12, CNN3, VSIG4, TCF4, HPGDS, LTA4H, PLTP, TIMP3, NUDT11

Decreased expression (22):
CA2, CPS1, CTSA, CXCL9, ELF1, HACD3, HMG20B, LGALS3, LRFN4, MAGEA3, MFSD12, OLFM1, PDGFA, PEG10, PPIF, RBKS, RPS4Y1, SLC16A6, SLC7A1, STAT1, SYNJ2, TATDN2
